Organism: Homo sapiens
Source: Harmonizome dataset LINCS L1000 CMAP Chemical Perturbation Consensus Signatures
Set type: small molecule perturbation
Association: gene-small molecule associations by differential expression of gene following small molecule perturbation
Measurement: gene expression by L1000 assay

Increased expression (263):
DISC1, TTLL4, TCOF1, NPM3, COPS7B, RFX1, TRAM2, PGPEP1, TEDC2, C1orf35, ATN1, CSH1, GSK3A, CEP250, SNRPA, MGAT5, GTF2H4, FEZ1, GJA5, PDZK1, SPTBN5, HOXB1, CLCN2, WNT3, POLD1,
CCND3, BCL2L10, CNTFR, SYMPK, PDLIM2, IL3, DRD5, SLC25A42, FXYD5, THAP4, PSMD1, EPHB4, TRIP6, TRAF4, PPDPF, ZNRF4, SNED1, GNB3, SFTPD, ANAPC1, TMEM74B, NCR2, SMARCC1, RXFP3, OMP,
ABLIM3, WNT6, PDCD11, LOXL3, FOXC2, DLX4, NPBWR2, SRM, SIRT6, CDT1, CLK2, POLA2, FASN, WNT5B, STK25, DOT1L, SSTR4, RCVRN, HSP90B2P, DUS2, RRP1, GAS8-AS1, DNAJC17, KDELR1, ST8SIA2,
PLEKHH3, MTNR1B, ITGB5, ITPRID2, DCTD, MTSS2, ADPRH, AANAT, FUT7, LENEP, POTEKP, CWF19L1, PORCN, CLN6, BLTP2, DDX56, TEX12, PRPF31, GHRH, ADARB2, HSF1, TUBG1, CPN1, ZBTB33, H1-1,
TACR3, SEZ6L2, AMHR2, SIGMAR1, ZNF324B, ZHX3, CBX2, FOXD3, PITPNM3, OR7C1, CHRM4, NMUR1, FBXL6, WDR4, GRM4, CHRNB3, ATXN8OS, CASS4, PRRG3, GPR68, PDE6A, BMP10, HRAS, CTSD, PTPN18,
GJB5, SLC13A4, MOGS, TRIM46, KCNG2, GSC2, PXN, ULK4, INCENP, PARVB, TRMT2A, ARPC1B, GHSR, CD151, ILKAP, POLM, TMED9, KCNE2, RGR, DHX35, KLF15, DGKQ, HMGA1, NEK3, CACNA1E,
TLN1, TNFRSF1B, LIMK1, NTF3, SCARB1, FGF23, MGAT4B, PRRG2, POLR2E, VARS1, ADAM11, NXPH3, ENG, ALX4, MRPL41, NSD1, CAPN10, CPLANE2, DDX51, ADISSP, SLC35H1, S1PR5, GJA3, INPP5D, MALL,
PCDHGB4, SPMAP2, GFOD2, TGM2, MOCS3, CSNK2B, PDE6G, IFNA4, OBSCN, SHC1, KRTAP2-4, CLDN9, POLR1E, EFCC1, SFTPC, CCNE1, IL2, RNF126, HTR3B, OR1A2, IL12RB1, BLVRA, CASKIN2, SOX21, ZNF629,
ZNF814, EFNA2, POMC, BOP1, LINC03124, ELOA2, OVOL1, CCDC40, FASTKD4, GALE, ABCB8, CFAP298, IL12RB2, ATP5F1D, ARHGDIA, RAB11B, NOS1, TP73, TEX28, PON3, POP1, TSEN34, PON1, MLN, EXTL1,
ROS1, FAAP100, SEPTIN2, FAM66D, AHNAK, DUS1L, BCAS4, EPS8L2, GRIN2D, PROP1, TARS2, TRPC2, DRC11, NEUROG2, CAD, ITIH1, HTR1A, BAIAP2, NUP188, MYBL2, APEH, GRINA, ZDHHC24, SIGLEC9, UBE2S,
SSTR1, ARHGEF11, KIR3DL3, OR2C1, CNOT3, OTUB2, JAK3, GPR3, RAB3B, DAGLA, LRFN4, GNRH2, LGALS14

Decreased expression (195):
SOD2 SC5D PDCL ARHGAP5 KLHL26 SNAPC1 LAMTOR3 CASP9 TWF1 NR1D2 RLIG1 ANKRD49 TRIM23 CRBN ZNF430 MORF4L2 ZNF292 RAB5A TMEM135 HIF1A TSPAN15 LGALS8 PAIP1 AKTIP NGLY1
COX11 TMF1 YPEL5 TMEM184C TRIM24 HADHB EIF1AX MED21 SCN3A PAPOLA ZNF85 GFPT2 RNF13 TMED2 GOLT1B RPL23AP7 TMEM260 ZNF410 PDP1 LY96 ATP5MJ MMP9 ZBTB1 GCH1 ISCA1
ATG14 OFD1 ZNF443 UFL1 DNM1L OXSR1 PREPL VEZF1 ITGAV IDS ZDHHC17 ITGB3BP WDFY3 SNX3 SCAPER ANK2 CEP135 NXT2 RP2 SUPT7L CEP295 OSTM1 ALG13 GABARAPL2 HIVEP2
RAB33A SLC25A46 TREM1 ENC1 FERMT2 ANGPTL2 SIRT1 AP1AR TBC1D15 RABGAP1L CXCL2 VAPA METTL18 ZNF639 RPS7 ARG2 MBTPS1 RBM12B ACTR10 MORF4L1 SGCB RRAGD ZFYVE16 CCL11 ZCCHC10
PGLYRP1 SETMAR IL6 CCSER2 CRIPT CASD1 PNRC1 ZNF140 SLC44A1 ARL8B ZNF529 GALNT1 ARID4A UBE2D1 TOGARAM1 CYP20A1 NACA4P CDK1 C3AR1 C1S ZNF571 RFK INPP4A SLC25A4 G3BP2
AGTPBP1 FPR1 CRISP3 CREM FAM8A1 RB1CC1 TNFAIP6 BBIP1 CAMP ZFX LDLRAD4 PDGFRA KLHL2 TRAF6 MTERF1 KIAA0586 ZNF506 THAP1 LARP6 TNFAIP3 COX7B LIPT1 IAPP DAAM1 CREBL2
CDC37L1 TTC33 S100A13 EPM2A KHDRBS3 ADD3 HSD17B7 GPRASP1 ENTPD4 ENOPH1 ZNF468 HNRNPH2 SRPRB SPRING1 RPAP2 PIN4 UBXN2B SLC16A7 ZNF267 PRPF4 MMP8 SMIM7 PRPSAP2 P4HA1 IMPA1
PPM1A SMURF2 UBE2B SMAD5 NDUFB1 AGO3 CXCL3 QTMAN BMP2K DICER1 RRM2 FBXO34 BCAS2 MYL12B C1orf54 CHIC2 HK2 INTS12 SLC39A14 SPATA7

Set: BRD-K09960817
